# Cd14 Imc Treated Tgf-Beta GSE96885 1

Organism: Homo sapiens
Source: Enrichr library RNAseq Automatic GEO Signatures Human
Set type: genes differentially expressed between conditions of a GEO RNA-seq study

Up-regulated or higher (250):
ABCD1, ABCG1, ABHD15, ABR, ACKR3, ADAM12, ADAMTS2, ADORA3, AGPAT2, AK1, ALG2, ALOX5AP, ANKMY1, ANOS1, ARHGAP22, ARMCX2, ASCL2, ATP2C1, ATPAF2, AXL, AZIN2, B3GLCT, BHLHE40, BRI3, C10orf55,
C10orf95, C3, CACNA1G, CATIP, CCDC9B, CDH26, CDK5, CDKN1C, CEBPA, CKLF, CLEC17A, CLN3, CLN8, CORO1C, CRTC1, CSPG4, CSRP1, CST6, CTD-3092A11.3, CXXC5, CYP24A1, DAB2IP, DENND3, DHRS3, DIXDC1,
DNAJC6, DNASE2, DUSP10, ELL2, ENO3, EPHA2, ERMAP, FADD, FARP1, FERMT2, FGD5, FGF11, FHAD1, FHIP2B, FNBP1L, FOXN3, FPR3, GADD45G, GAL3ST4, GALNT2, GGA2, GLYATL1P1, GON7, GPR137B, GPR31,
GPR84, GPRIN3, GPX1, GRN, H2AZ2, HASPIN, HTRA1, ID2, ID3, IER5L, IFNLR1, IGF2BP1, IQGAP3, IQSEC2, IRAK1, ISCA2, ITGAE, ITPK1, ITPRIPL2, JPT1, KAZN, KDSR, KIAA1614, KLF10, KLHL23,
KLHL26, KLHL30, LAIR1, LDHA, LDLRAD3, LDLRAD4, LHFPL2, LIMK1, LINGO3, LMO4, LMO7, LONRF3, LPAR5, LRRC37A15P, LRRC37A6P, LRRK1, LTBP2, LTC4S, MAPK13, MARCHF3, MAST2, MBD4, MCEMP1, MEF2A, MMP2,
MRC2, MTHFD1L, MTX1, MUC21, MYH16, MYO1C, MYOM3, NCR3LG1, NECTIN4, NEK6, NHSL2, NMB, NOL4L, NUDT3, NYNRIN, OLFM2, OLFML3, P2RY1, P2RY11, PALD1, PCK2, PCNX2, PDLIM4, PDPN, PDXK,
PECAM1, PEX13, PKD2L1, PMEPA1, PNMA1, POLD1, POMT2, PPAN-P2RY11, PPP1R13L, PPP1R14C, PRELID3A, PROC, PROCR, PRR15, PSMD4P1, PTGS1, PTPDC1, RAB29, RALA, RASAL2, RASD2, RCC2, RGS10, RGS12, RP11-178C3.1,
SANBR, SAP30, SERINC2, SERPINE1, SERPINF1, SERPINF2, SH3BP4, SHISAL2A, SHROOM4, SLC11A1, SLC1A4, SLC20A2, SLC25A39, SLC2A1, SLC44A2, SLC45A3, SLC8B1, SLCO4C1, SLIT3, SMAD6, SMAD7, SMCO4, SMURF2, SNX10, SNX7,
SOCS6, SOX4, SPIN1, SPTBN1, SSC4D, ST14, ST20, ST6GALNAC4, ST6GALNAC6, STK39, STT3B, SVBP, TACSTD2, TAGAP, TAMALIN, TANC2, TAX1BP3, TBC1D16, TBC1D9B, TBCD, TGFBR1, TGM5, THBS3, TIPE3, TM6SF1,
TMEM163, TMEM51, TNFSF14, TP53I11, TP53I13, TRIM36, TRIP10, TSPAN14, TUBB3, TULP4, TUT4, UBTD1, VASH1, WDR81, WDSUB1, WIPF3, WNT5A, YIPF5, YWHAH, ZCCHC24, ZFP92, ZMIZ1, ZNF124, ZNF281, ZNF691

Down-regulated or lower (250):
ABCA6, ABCA9, ABCB6, ABCF2, AC011380.8, AC073850.6, ACVR2A, ADAM28, ADAMDEC1, ADD3, AIF1, AKAP10, ANKRD13A, APBB3, ARHGAP1, ATP10D, ATP1B1, ATP8B4, BIRC3, BLVRA, C10orf105, C1orf54, C2CD2L, CAB39, CALM2,
CARD16, CASP1, CASP10, CASP5, CBFA2T3, CCDC134, CCDC170, CCDC71L, CCND3, CCR1, CD14, CD163, CD163L1, CD200R1, CD48, CDC42SE2, CDH13, CEACAM3, CEP63, CLEC10A, CLEC1A, CLEC4A, CLEC7A, COPS3, CPPED1,
CRTAM, CSF2RB, CTTNBP2, CXCL2, CXCL3, CXCR2P1, CYB5R1, CYSLTR1, CYSLTR2, CYTH4, DAP, DAPP1, DCAF12, DCAF7, DDX21, DENND4A, DGKE, DICER1, DMXL2, DOK2, E2F2, EEA1, EMILIN2, EMP2, ENTPD1,
EPOP, EPS8, ESPL1, ETS2, F13A1, FAM156A, FBXO45, FCER2, FCN1, FEZ1, FGD4, FGL2, FLI1, FNBP1, GADD45GIP1, GAS7, GBF1, GIMAP1, GIMAP1-GIMAP5, GIMAP4, GIMAP6, GIMAP7, GIMAP8, GPR65, GPR82,
GULP1, HACD4, HAUS1P1, HCFC2, HNMT, HTR7, HYCC1, HYLS1, IFI6, IFIH1, IGSF6, IPCEF1, IRF2, ITGA4, ITIH1, JAKMIP2, JAML, KCNE1, KCTD6, KITLG, KLHL12, LCP1, LGALS9C, LMO2, LRRC25,
LTB4R, LY6E, MAP1A, MAP3K1, MAP3K3, MARCKS, MAT2A, MCTP1, MDM4, MEF2C, MFSD2A, MKNK1, MNDA, MOB3B, MOB3C, MPEG1, MPZL2, MPZL3, MX2, MXI1, MYCL, NADK, NAGK, NAIP, NCF4,
NDUFV3, NFXL1, NIPAL1, NMI, NR6A1, NRROS, OAS1, OAS2, OAS3, OLFM1, PAQR7, PCNT, PCTP, PDLIM2, PGPEP1, PHF20, PHTF2, PI4KB, PIGX, PIP4K2A, PIP4P2, PLA2G4A, PLB1, PLCXD1, PLEK,
PLEKHH3, PMF1, POU2F2, POU5F1P3, PRCP, PTGER2, PTGIR, PTPN2, PTPRC, PTPRE, PTRH2, RAB11FIP1, RAB39A, RASSF3, RCSD1, REPS1, RESF1, RGL1, RHOU, RIGI, RNF144B, RUFY4, RUMY1, RUMY4, SCLT1,
SEMA3A, SERPINB2, SGTB, SIGLEC1, SIGLEC16, SIN3B, SIRPB1, SIRPD, SLAMF7, SLC25A27, SLC35A5, SLC5A3, SMAP2, SNX18, SPATA7, SPIDR, SRGAP2, SRGAP2B, SRGAP2C, SSBP2, STEAP4, SULT1A1, SULT1B1, SYT15, TATDN3,
TBC1D14, THBS1, TIPE2, TM9SF4, TMEM123, TMEM170B, TMEM71, TNFRSF11A, TNFSF10, TNFSF13B, TNFSF9, TRIM5, TTC9, TTYH2, TXLNB, UBE2D1, USP18, USP49, UTRN, VNN1, VNN2, VNN3P, VSIR, WDR11, ZNF395

Study: GSE96885
